Organism: Homo sapiens
Source: Harmonizome dataset LINCS L1000 CMAP Chemical Perturbation Consensus Signatures
Set type: small molecule perturbation
Association: gene-small molecule associations by differential expression of gene following small molecule perturbation
Measurement: gene expression by L1000 assay

Increased expression (225):
GPRASP3 SERTAD3 ATF7IP2 BRINP3 SYT1 EPM2A PNP TEX14 NIN MEF2A ERO1B SEPTIN6 CYB5R2 CSRNP2 LIN37 PDCD4 GPRASP1 SAP30L SSTR2 MARCHF2 CCNT1 IBSP RPL32 RPS10 ALK
FYCO1 RNFT2 NELL2 CA3 GPC4 MYO1D KANSL1L TBC1D30 EGR4 DNAJB1 SLC12A2 HEXA RPS18 RND1 SLC67A2 WIF1 NAALAD2 GRN CTSA SKIL MAPKAPK5-AS1 NOSIP ARID4B EPHA7 WDTC1
PNLIPRP2 ZNF394 TIAM1 TESK2 FEM1C SNX11 PPFIA3 ATF4 HMGN5 RWDD2A ISG20 HOXC4 DUSP8 BBS7 SEMA3E ATG4A RNF103 NCAPG CCNJ PIK3IP1 GPR137B OGA ASMT CT55 PRKRIP1
LONRF3 BCAP31 VAMP5 DUSP2 UPF2 SMIM2 LRCH1 NAT2 BRAP DNAJC28 SLC38A1 KDM6B POU3F1 TSPYL2 TM7SF2 SLC25A44 ZNF235 NR4A3 FAM169A NAT1 MAST4 BMP6 PI4K2A UBE3B IFT20
HBEGF GID4 ING1 PASK ZNF484 SCAPER ZNF222 ALAS1 NR2C2 NFKB2 ZNF232 KCNMB4 HLA-G ZNF473 TSPAN7 MKRN1 MREG OCRL PHGDH LDB3 MAGEB2 BNIP1 ZNF10 HPSE IP6K2
PIAS1 FICD POLG2 ATG4B RIPK1 HSPBAP1 PITPNC1 PPIP5K1 ATP1A2 SSUH2 KCTD5 BAG3 IL33R CHPF IL1RAPL1 RABAC1 EDIL3 WDR33 TRIM24 FMO5 MAP3K3 PCSK5 EOLA2 CNOT4 STAG3
ZHX2 ASXL1 PIK3R3 UAP1L1 SLC66A3 NPL MINDY2 RGS2 LY9 EEF1A2 CAMP KLHL18 CNOT2 DMPK CD9 RAP1GAP2 MRM3 LSS BBLN RETN IL21R PSME4 HDAC5 ADAM2 GLA
BPGM ZNF345 JMJD1C DNPEP RIMS3 ICAM1 SCGN HAUS6 SIGLEC6 DCAF1 PCYT1A LZTS1 SLC25A3 GAS7 PIGA SLC18A2 MARS1 HEXB DVL3 AP5Z1 SI RPL37A FGD6 CHST7 PLK3
TBC1D8 CCL20 PLXNA3 EOLA1 MCOLN1 CDKN2B NUP58 CADM4 ZMYM5 CCRL2 WDR19 NSUN3 HEXIM1 GRAP ZZEF1 ULK1 RPS6KA2 OSER1 BRCA2 RAB40A MXD4 CYTH2 PDPN NDUFAF5 KCNAB1

Decreased expression (248):
TPM1, GFRA4, DPAGT1, PTPN12, TOP2A, RRM1, LRRC8D, TUBB6, TRMT13, HEATR6, IFNA7, THAP12, ABCE1, GABBR2, TYMS, PEX6, CD33, SMARCA5, SMCHD1, ENOSF1, GPX2, TSPAN32, FRS3, RPL5, TCERG1,
MTHFD1, LAPTM4B, SERBP1, SCN10A, CD1A, PPP4R1, MUC1, RNF138, MET, AP1M2, NME1, TMEM248, SUPT20H, SLC25A24, TMX1, MPZL2, CPN1, ZNF835, IFNA4, U2SURP, FCAR, DPYD, MTDH, PPP2R3A, NTS,
AQP6, KIR2DL1, ANXA4, POTEKP, CP, AZF1, CLNS1A, PKP4, PRY, ARFIP1, RALB, KCNJ1, TTC22, GDF5, DCTD, ITGAX, BRD7, TNNI3K, MRPL3, EIF3E, CRYZ, NLRX1, CDKN1B, SUCLG2, SLPI,
NEUROD4, NCR2, SLC5A7, LRFN4, FADD, FARP1, YES1, MCM4, S100A2, EDA2R, HOXB2, FANCE, IL12RB1, STOML2, MAGEF1, FAM107A, SYPL1, AASDHPPT, RBBP8, SPRR1B, EIPR1, LRRC41, COA4, PGLYRP4, APOL1,
WIPF1, ERO1A, CDC14B, ACTA2, CTNNA3, SPRR3, OVOL2, VENTX, LSM6, CA14, TFDP3, PRMT5, ANP32E, PRB1, OR52A1, VDAC1, RBMX, EPHA1, URI1, DYNC1I2, SRI, RAD23A, PUM3, COL3A1, CHRM5,
IGFBP4, ADCY7, DCHS2, CR2, WDR82, RPS25, PRKCI, IL13, FANCL, ANAPC1, ARPC1A, CYFIP1, AQP5, ZMYM4, CRLF2, GBE1, TCF12, PRAMEF12, ST7L, USP20, KDM5D, PAX1, SLC20A2, ALPP, TBC1D5,
ARL2BP, H6PD, CCND3, FRAS1, NAA15, SSRP1, PHKB, FHL2, COPS6, KCNC4, IFNB1, RPL38, NPY6RP, CST7, LRPPRC, SUGP2, CEP170B, CCDC91, HAS2, OSBPL11, SCFD1, SPATS2L, CCDC68, RPRD1A, API5,
ADAMTSL4, SLFN12, PSD4, MELK, SNAI2, DNASE1L3, CLEC4M, OPA1, MMP27, ADH7, KRT7, PMAIP1, SMC4, KCNE2, SLC10A1, ALDH3A1, EIF4H, ZFR, DDX50, PROP1, BACE1, DEK, LAMC1, TIMM9, CHRM4,
PCSK2, HCN2, MEFV, XPO6, GTF2A2, GML, IL15RA, VAPA, SPG21, HOXB6, CRYBG2, CASR, PPA1, UMPS, PAQR4, UBE2V2, LXN, GAST, BCL11A, OR2H1, MGST2, FAM120A, FAM149A, FAM86C1P, CACNG5,
SLCO2B1, MTNR1A, HPF1, PPP1R26, PSTPIP1, FZD6, AHCYL1, CYP3A43, DMBT1, CDK2AP1, LBR, TBL1Y, FCER2, TECTA, UBA2, DNAJC13, HDAC2, SUMO3, FAM86B1, TASOR, INPP5D, NARS2, PAICS

Set: BRD-K23326916
